Set: Testis Samples Different Groups GSE137628 1
Species: Mus musculus
Database: Enrichr library RNAseq Automatic GEO Signatures Mouse
Study: GSE137628
Set type: genes differentially expressed between conditions of a GEO RNA-seq study

Up-regulated or higher (250):
1700001K19Rik, 1700009N14Rik, 1700011L22Rik, 1700012A03Rik, 1700012B07Rik, 1700016H13Rik, 1700024G13Rik, 1700029H14Rik, 1700031M16Rik, 1700049L16Rik, 1700113H08Rik, 2810408A11Rik, 4921513D11RIK, 4921539E11Rik, 4930544D05Rik, 4931429L15Rik, 4933402J07Rik, 6430550D23Rik, Acsbg2, Acsl1, Acsl5, Acte1, Adam1a, Adam20, Adam21,
Adam24, Adam25, Adam29, Adam34, Adam39, Adgrl3, Aif1, Ak1, Akap19, Aldoa, Aldoart1, Ankef1, Ankrd61, Arl13a, Arl9, Asb15, Atad1, Atp1b3, Azin2, Bag1, BB014433, BC049715, Bcl2l14, Bco1, Bpifa3,
Ca2, Cacna1a, Camsap2, Ccdc150, Ccdc169, Ccdc198, Ccdc33, Ccdc50, Ccdc54, Ccdc91, Cct8l1, Cd74, Cdrt4, Cdv3, Ceacam2, Cert1, Ces1a, Cfap126, Cfap144, Cfap77, Chl1, Chrna1, Cimip6, Cldnd2, Clec4a2,
Clpb, Clxn, Cnbd1, Cpeb3, Cpvl, Creb3l4, Csnk1g2, Csnk2a2ip, Dbil5, Dcun1d1, Ddi1, Dema1, Deup1, Dnajb8, Dnajc5b, Dsg1a, Dydc2, Dynlt5, Dzip1, Eya4, Fam209, Fam217a, Fam220a, Fam221b, Fam243,
Fam24b, Fam81b, Fhad1, Fimp1, Fscb, Fundc2b, G6pd2, Garin2, Ggact, Glrx2, Gm10308, Gm11149, Gm11780, Gm13301, Gm20815, Gm43456, Gm4787, Gm5142, Gm6244, Gmfg, Gsdma, Gtsf1l, H2-Aa, Hax1, Heatr9,
Hecw1, Herpud2, Hipk1, Hk1, Hmox2, Hsdl2, Hyal5, Ilrun, Iqcf4, Iqcm, Iqgap1, Ireb2, Isg20l2, Kcne3, Kcnh8, Kdg4, Kif27, Klhl10, Klhl28, Kremen1, Limk2, Litafd, Lmntd1, Lpar1, Lrrc18,
Lrrc51, Lrrc57, Lrrc74a, Lrrc9, Map2, Mbd2, Mbd3l1, Hgf, Mettl9, Mfap3l, Mgat4f, Mroh9, Ms4a14, Nat8f4, Nbr1, Nckap1l, Nqo2, Nupr2, Nutm1, Oaz3, Osbpl9, Pdilt, Pdzd8, Pdzk1, Pdzk1ip1,
Peds1, Phospho1, Pkm, Plac8l1, Plcz1, Plekhh2, Plekho2, Pm20d1, Pmfbp1, Pnpla8, Ppm1a, Ppp1r3a, Ppp2r2b, Ppp4r2, Prkg1, Prnd, Proca1, Prss23, Psd3, Rbms1, Rec8, Retreg1, Riiad1, Rmdn2, Rmnd1,
Rnf138, Rnf139, Rnf146, Rnf25, RP24-235C16.5, Rpgr, Sack1e, Satl1, Sclt1, Sec23a, Slc35g3, Smap1, Smcp, Sofu1, Sox5, Spata18, Spata31d1e, Spata6l, Spmap2, Spta1, Spz1, St6galnac2, Stap2, Stn1, Tasp1,
Tax1bp1, Tex13a, Tex38, Tex48, Tex52, Tex53, Tmem210, Tpi1, Tppp2, Trp53rkb, Tssk3, Ttc23l, Ttll7, Ube2k, Ube2n, Ube2n-ps1, Ubl3, Ubl4b, Ubqlnl, Vmn2r7, Wdr38, Zc3h11d, Zfp13, Zfp474, Zfyve1

Down-regulated or lower (250):
Aoc3 Dhx9 Trappc11 Serpinb10 Rpl7l1 Stab1 Gm14305 Gca Cdh16 Scube3 Atp6v0b Usp10 Wdr6 Usp19 Get1 Plppr3 Rtn4rl1 Lama2 Herc3 Cstdc2 Gm14001 Golt1b Tcaf1 Eln Ca7
Kntc1 Proser3 Pax1 Foxa3 Men1 Srsy Srrt Slc1a1 Gm12928 Sf3b3 Smarcd2 Stc2 Ssh1 Abl2 Pld1 Utp20 Gm14295 Adam7 Relch Mapkbp1 Lemd2 Gtf3c1 Obsl1 Slc13a4 Urb1
Vps35l Rnase12 Tmem147 Heatr5b Cyb561 Peg3 Proser2 Senp3 Xpot Tmem25 Slain1 Nploc4 Srrm2 Sc5d Gm6563 Lbr Mvk Gm12350 Oit3 Dph1 Ncapd3 Nyap2 Brd8 Pigs Rif1
Gtpbp10 Zcchc14 Prpf8 Tmem222 Edc4 Sult3a1 Nptx2 Srsx Gm44248 GM9864 Setdb1 GM10172 Gigyf1 Cep97 Msantd2 Gm3015 Heatr6 Atosa Tchh Ppp1r35 Upp2 Hnrnpa0 St8sia1 Fcrl2 Zc3h7a
Mib2 Col4a3 Ciao1 Ankrd66 Wdr45b Nle1 Capn3 Slc22a5 Radil Plekhg4 Sec22b Pnma8a Gm44156 Arglu1 Zfp445 Zbed6 Jag2 Mt3 Ubr3 Cog7 Ppp1r12c Fxr2 Aplp2 Gm26991 Zbtb49
Hyou1 Tasor Eddm3b GM43518 Gm12793 Ndor1 Myh6 Klhl21 Upf1 Fkbp6 Cuzd1 Cmah Gm12481 Cntn2 Taf2 Tdrd9 Mtg2 Lrrc61 Luc7l Qsox2 Map1a Pdcd7 Oxtr Snrnp200 Tars2
Ralgapb Gtf2h4 Sptan1 Chrna9 Pcyt2 Slc40a1 Ube4a Pde4d Rasl12 Bpifb4 Lnx1 Mks1 Unk Gm3542 Gm3194 Rufy2 Tmem129 Racgap1 Nek8 Amh Slc12a6 Gm3739 Ehf Gm14000 Ppp1r37
Gm8165 Hcn2 Rpap1 Mbd6 Cnnm4 Cdh4 H2ac19 Nab2 Alas1 Ninl Aar2 Ncapd2 GM11518 Scn11a Mdn1 Ercc2 Carmil3 Lztr1 Notch3 Lamb1 Eif4a-ps4 Pcx Dstyk Mon1b Or2y7
Slc7a1 Cfap74 Lrig2 Efcab14 Slc25a36 Alyref Setd2 Lhcgr Sv2c Inha Spo11 Slc22a17 Sack1d Tysnd1 Stx16 Safb Ift46 Rab5b Esrra Strip2 Morc3 Rbsn Col4a4 Gm3383 Eps8l1
Grb10 Piwil2 Elac2 Fam43a Gm16505 Copa Wfdc1 Slc24a2 Gm10123 Pnisr Brat1 Snhg16 Diaph1 Ifnab Gm9603 Heyl Pcsk1 Mov10l1 Gm3298 Necap1 P3h4 Tardbp Lin7b Atp13a1 Tia1
